HD Markers In Human Cerebellum (HG-U133B) E-AFMX-6
Homo sapiens, Enrichr library HDSigDB Human 2021

Study: E-AFMX-6
Set type: gene signatures collected for Huntington's disease research
Resource: https://www.hdinhd.org/

Genes (14):
- AQP1 (aquaporin 1 (Colton blood group))
- AQP4 (aquaporin 4)
- BBOX1 (gamma-butyrobetaine hydroxylase 1)
- CD44 (CD44 molecule (IN blood group))
- DCLK1 (doublecortin like kinase 1)
- DUSP4 (dual specificity phosphatase 4)
- EGR4 (early growth response 4)
- ETNPPL (ethanolamine-phosphate phospho-lyase)
- GPLD1 (glycosylphosphatidylinositol specific phospholipase D1)
- LAMB1 (laminin subunit beta 1)
- S100A8 (S100 calcium binding protein A8)
- SCG2 (secretogranin II)
- ZBTB16 (zinc finger and BTB domain containing 16)
- ZP2 (zona pellucida glycoprotein 2)
